Organism: Homo sapiens
Source: Harmonizome dataset Tahoe Therapeutics Tahoe 100M Perturbation Atlas
Set type: drug perturbation
Association: gene-drug perturbation associations by differential expression of gene following drug perturbation
Measurement: gene expression by RNA-seq

Increased expression (100):
- AKAP12 (A-kinase anchoring protein 12)
- YBX3 (Y-box binding protein 3)
- ERRFI1 (ERBB receptor feedback inhibitor 1)
- RAD51B (RAD51 paralog B)
- THSD4 (thrombospondin type 1 domain containing 4)
- ITPR2 (inositol 1,4,5-trisphosphate receptor type 2)
- STAT1 (signal transducer and activator of transcription 1)
- VCL (vinculin)
- PDE4D (phosphodiesterase 4D)
- MT2A (metallothionein 2A)
- EEF1A1 (eukaryotic translation elongation factor 1 alpha 1)
- OSMR (oncostatin M receptor)
- EGR1 (early growth response 1)
- CSDE1 (cold shock domain containing E1)
- CTTN (cortactin)
- EXOC4 (exocyst complex component 4)
- BBX (BBX high mobility group box domain containing)
- TAS2R14 (taste 2 receptor member 14)
- TANC2 (tetratricopeptide repeat, ankyrin repeat and coiled-coil containing 2)
- TRIO (trio Rho guanine nucleotide exchange factor)
- MMP12 (matrix metallopeptidase 12)
- HMGA2 (high mobility group AT-hook 2)
- ANKRD36 (ankyrin repeat domain 36)
- DDX17 (DEAD-box helicase 17)
- MORF4L2 (mortality factor 4 like 2)
- CCNL1 (cyclin L1)
- MTHFD1L (methylenetetrahydrofolate dehydrogenase (NADP+ dependent) 1 like)
- AFF3 (ALF transcription elongation factor 3)
- SLC38A2 (solute carrier family 38 member 2)
- KLF7 (KLF transcription factor 7)
- BIRC2 (baculoviral IAP repeat containing 2)
- HERC4 (HECT and RLD domain containing E3 ubiquitin protein ligase 4)
- MKI67 (marker of proliferation Ki-67)
- CSNK1A1 (casein kinase 1 alpha 1)
- KLF6 (KLF transcription factor 6)
- BABAM2 (BRISC and BRCA1 A complex member 2)
- GBE1 (1,4-alpha-glucan branching enzyme 1)
- SEMA3C (semaphorin 3C)
- PYGL (glycogen phosphorylase L)
- FMNL2 (formin like 2)
- SMURF2 (SMAD specific E3 ubiquitin protein ligase 2)
- PTPN12 (protein tyrosine phosphatase non-receptor type 12)
- CALD1 (caldesmon 1)
- SMARCC1 (SWI/SNF related BAF chromatin remodeling complex subunit C1)
- KCNQ5 (potassium voltage-gated channel subfamily Q member 5)
- CUL4B (cullin 4B)
- YES1 (YES proto-oncogene 1, Src family tyrosine kinase)
- STAT3 (signal transducer and activator of transcription 3)
- TPM4 (tropomyosin 4)
- BNIP3L (BCL2 interacting protein 3 like)
- EIF4G3 (eukaryotic translation initiation factor 4 gamma 3)
- SPRED2 (sprouty related EVH1 domain containing 2)
- DENND5B (DENN domain containing 5B)
- IMMP2L (inner mitochondrial membrane peptidase subunit 2)
- MCTP1 (multiple C2 and transmembrane domain containing 1)
- PDE10A (phosphodiesterase 10A)
- STMN1 (stathmin 1)
- ITGA2 (integrin subunit alpha 2)
- SUPT3H (SPT3 homolog, SAGA and STAGA complex component)
- ANO6 (anoctamin 6)
- NTSR1 (neurotensin receptor 1)
- DENND1A (DENN domain containing 1A)
- EXT1 (exostosin glycosyltransferase 1)
- EHBP1 (EH domain binding protein 1)
- POTEF (POTE ankyrin domain family member F)
- SLC4A7 (solute carrier family 4 member 7)
- PPM1L (protein phosphatase, Mg2+/Mn2+ dependent 1L)
- ASAP1 (ArfGAP with SH3 domain, ankyrin repeat and PH domain 1)
- SENP6 (SUMO specific peptidase 6)
- JMJD1C (jumonji domain containing 1C)
- ANKRD36B (ankyrin repeat domain 36B)
- MAP3K20 (mitogen-activated protein kinase kinase kinase 20)
- NABP1 (nucleic acid binding protein 1)
- ACIN1 (apoptotic chromatin condensation inducer 1)
- SBF2 (SET binding factor 2)
- EIF2AK2 (eukaryotic translation initiation factor 2 alpha kinase 2)
- CCDC91 (coiled-coil domain containing 91)
- DSPP (dentin sialophosphoprotein)
- ODF2L (outer dense fiber of sperm tails 2 like)
- PATJ (PATJ crumbs cell polarity complex component)
- MT1X (metallothionein 1X)
- KCNMA1 (potassium calcium-activated channel subfamily M alpha 1)
- PHLDB2 (pleckstrin homology like domain family B member 2)
- YWHAZ (tyrosine 3-monooxygenase/tryptophan 5-monooxygenase activation protein zeta)
- PTPN1 (protein tyrosine phosphatase non-receptor type 1)
- PITPNC1 (phosphatidylinositol transfer protein cytoplasmic 1)
- PLSCR1 (phospholipid scramblase 1)
- NR4A1 (nuclear receptor subfamily 4 group A member 1)
- CUX1 (cut like homeobox 1)
- YAP1 (Yes1 associated transcriptional regulator)
- STXBP3 (syntaxin binding protein 3)
- TMBIM6 (transmembrane BAX inhibitor motif containing 6)
- SNX14 (sorting nexin 14)
- PTK2 (protein tyrosine kinase 2)
- EGFR (epidermal growth factor receptor)
- HIVEP2 (HIVEP zinc finger 2)
- XRN1 (5'-3' exoribonuclease 1)
- CENPF (centromere protein F)
- VMP1 (vacuole membrane protein 1)
- LPP (LIM domain containing preferred translocation partner in lipoma)

Decreased expression (100):
- TFPI2 (tissue factor pathway inhibitor 2)
- GAPDH (glyceraldehyde-3-phosphate dehydrogenase)
- UBC (ubiquitin C)
- RPS27A (ribosomal protein S27a)
- EEF2 (eukaryotic translation elongation factor 2)
- TMSB10 (thymosin beta 10)
- VIM (vimentin)
- PCBP2 (poly(rC) binding protein 2)
- NPM1 (nucleophosmin 1)
- POLR2A (RNA polymerase II subunit A)
- RPL23 (ribosomal protein L23)
- HSP90B1 (heat shock protein 90 beta family member 1)
- AHNAK (AHNAK nucleoprotein)
- EIF4A1 (eukaryotic translation initiation factor 4A1)
- SFPQ (splicing factor proline and glutamine rich)
- ENO1 (enolase 1)
- HSPA5 (heat shock protein family A (Hsp70) member 5)
- NIPBL (NIPBL cohesin loading factor)
- RPL37A (ribosomal protein L37a)
- RPS8 (ribosomal protein S8)
- VCP (valosin containing protein)
- HSP90AB1 (heat shock protein 90 alpha family class B member 1)
- PKM (pyruvate kinase M1/2)
- LRPPRC (leucine rich pentatricopeptide repeat containing)
- RPS3 (ribosomal protein S3)
- RPL5 (ribosomal protein L5)
- KDM2A (lysine demethylase 2A)
- LOC112694756 (uncharaterized LOC112694756)
- PDIA3 (protein disulfide isomerase family A member 3)
- PTMA (prothymosin alpha)
- PREPL (prolyl endopeptidase like)
- PPFIA1 (PPFI scaffold protein A1)
- RPS21 (ribosomal protein S21)
- PABPC1 (poly(A) binding protein cytoplasmic 1)
- GNB1 (G protein subunit beta 1)
- IGF2BP3 (insulin like growth factor 2 mRNA binding protein 3)
- ATP1B3 (ATPase Na+/K+ transporting subunit beta 3)
- PHLDA1 (pleckstrin homology like domain family A member 1)
- PDIA4 (protein disulfide isomerase family A member 4)
- ZFAND3 (zinc finger AN1-type containing 3)
- HSPA9 (heat shock protein family A (Hsp70) member 9)
- LDHB (lactate dehydrogenase B)
- CALM2 (calmodulin 2)
- PIP5K1A (phosphatidylinositol-4-phosphate 5-kinase type 1 alpha)
- XPO1 (exportin 1)
- NONO (non-POU domain containing octamer binding)
- AHCYL1 (adenosylhomocysteinase like 1)
- HSPA1A (heat shock protein family A (Hsp70) member 1A)
- SPDYA (speedy/RINGO cell cycle regulator family member A)
- BRWD1 (bromodomain and WD repeat domain containing 1)
- PDIA6 (protein disulfide isomerase family A member 6)
- RPS29 (ribosomal protein S29)
- RPS12 (ribosomal protein S12)
- TNPO1 (transportin 1)
- RPS10 (ribosomal protein S10)
- HNRNPM (heterogeneous nuclear ribonucleoprotein M)
- MARCHF4 (membrane associated ring-CH-type finger 4)
- IPO7 (importin 7)
- TOP1 (DNA topoisomerase I)
- WNK1 (WNK lysine deficient protein kinase 1)
- ARID2 (AT-rich interaction domain 2)
- ADRM1 (ADRM1 26S proteasome ubiquitin receptor)
- PRRC2C (proline rich coiled-coil 2C)
- ZNF207 (zinc finger protein 207)
- CANX (calnexin)
- CALU (calumenin)
- PHIP (PHIP subunit of CUL4-Ring ligase complex)
- TLN1 (talin 1)
- YBX1 (Y-box binding protein 1)
- TPM3 (tropomyosin 3)
- CAVIN1 (caveolae associated protein 1)
- PTGES3 (prostaglandin E synthase 3)
- RPL17-C18orf32 (RPL17-C18orf32 readthrough)
- RPS17 (ribosomal protein S17)
- TOP2A (DNA topoisomerase II alpha)
- TRIP12 (thyroid hormone receptor interactor 12)
- TAF15 (TATA-box binding protein associated factor 15)
- FAM199X (family with sequence similarity 199, X-linked)
- IGF1R (insulin like growth factor 1 receptor)
- COG5 (component of oligomeric golgi complex 5)
- CCT4 (chaperonin containing TCP1 subunit 4)
- RPL9 (ribosomal protein L9)
- RPL15 (ribosomal protein L15)
- VAPA (VAMP associated protein A)
- GTPBP4 (GTP binding protein 4)
- CCND1 (cyclin D1)
- RPLP2 (ribosomal protein lateral stalk subunit P2)
- EIF3B (eukaryotic translation initiation factor 3 subunit B)
- ZNF638 (zinc finger protein 638)
- XPOT (exportin for tRNA)
- RPS15 (ribosomal protein S15)
- CCND2 (cyclin D2)
- CDK12 (cyclin dependent kinase 12)
- LUC7L3 (LUC7 like 3 pre-mRNA splicing factor)
- JUN (Jun proto-oncogene, AP-1 transcription factor subunit)
- KHSRP (KH-type splicing regulatory protein)
- TEAD1 (TEA domain transcription factor 1)
- RPL26 (ribosomal protein L26)
- CCT5 (chaperonin containing TCP1 subunit 5)
- SRPK2 (SRSF protein kinase 2)

Gene list: L-Eflornithine (monohydrochloride)_NCI-H23
L-Eflornithine (monohydrochloride) perturbation in NCI-H23 cell line (Tahoe Therapeutics)
